Gene list: BRD-A34806832_-666_MCF7_6.0_h_10.0_um
Species: Homo sapiens
Database: Harmonizome dataset LINCS L1000 CMAP Signatures of Differentially Expressed Genes for Small Molecules
Set type: small molecule perturbation
Association: gene-small molecule associations by differential expression of gene following small molecule perturbation
Measurement: gene expression by L1000 assay

Increased expression (24):
SLC2A3, PLAUR, GATA3, SOX4, MT1E, ID3, LTF, ACSL1, CHIC2, BRD2, ANXA3, ATF3, SFRP1, ATP1B1, NUP58, FOSB, STOM, CYP1B1, PPP1R15A, 1060P11.3, GSTP1, IER3, LDLR, TIPARP

Decreased expression (10):
CCND2 CD200 COL4A5 DPYSL3 HMGCS2 KCNMA1 PPP1R3C SRC XBP1 ZW10
